# LJP006 SKBR3 24H-AZD-7762-3.33

Organism: Homo sapiens
Source: Enrichr library LINCS L1000 Chem Pert
Set type: genes differentially expressed after treatment with a drug or compound
Resource: https://clue.io/

Up-regulated or higher (78):
- ANXA6 (annexin A6)
- AOC1 (amine oxidase copper containing 1)
- AREG (amphiregulin)
- AURKA (aurora kinase A)
- BTG3 (BTG anti-proliferation factor 3)
- CCL20 (C-C motif chemokine ligand 20)
- CD47 (CD47 molecule)
- CD55 (CD55 molecule (Cromer blood group))
- CDC20 (cell division cycle 20)
- CDKN1B (cyclin dependent kinase inhibitor 1B)
- CHAC1 (ChaC glutathione specific gamma-glutamylcyclotransferase 1)
- CHI3L1 (chitinase 3 like 1)
- CIAO3 (cytosolic iron-sulfur assembly component 3)
- CXCL14 (C-X-C motif chemokine ligand 14)
- ERAP2 (endoplasmic reticulum aminopeptidase 2)
- FASTKD5 (FASTK mitochondrial RNA regulator 5)
- FKBP11 (FKBP prolyl isomerase 11)
- FZD5 (frizzled class receptor 5)
- GREB1 (growth regulating estrogen receptor binding 1)
- H2AC6 (H2A clustered histone 6)
- H2BC12 (H2B clustered histone 12)
- H2BC12L (H2B clustered histone 12 like)
- H2BC5 (H2B clustered histone 5)
- H2BC6 (H2B clustered histone 6)
- H2BC7 (H2B clustered histone 7)
- HMMR (hyaluronan mediated motility receptor)
- HOPX (HOP homeobox)
- ICAM1 (intercellular adhesion molecule 1)
- IER5 (immediate early response 5)
- IGFBP2 (insulin like growth factor binding protein 2)
- ISG15 (ISG15 ubiquitin like modifier)
- ISG20 (interferon stimulated exonuclease gene 20)
- KIAA0753 (KIAA0753)
- KIF20A (kinesin family member 20A)
- KLK11 (kallikrein related peptidase 11)
- LAMP3 (lysosome associated membrane protein 3)
- LDLR (low density lipoprotein receptor)
- LRRN3 (leucine rich repeat neuronal 3)
- MSLN (mesothelin)
- NAV2 (neuron navigator 2)
- NFKBIA (NFKB inhibitor alpha)
- NPEPL1 (aminopeptidase like 1)
- PAEP (progestagen associated endometrial protein)
- PCK2 (phosphoenolpyruvate carboxykinase 2, mitochondrial)
- PDE4B (phosphodiesterase 4B)
- PELI1 (pellino E3 ubiquitin protein ligase 1)
- PMM2 (phosphomannomutase 2)
- PON3 (paraoxonase 3)
- PRAME (PRAME nuclear receptor transcriptional regulator)
- PRPF4 (pre-mRNA splicing tri-snRNP complex factor PRPF4)
- PSAT1 (phosphoserine aminotransferase 1)
- PTP4A1 (protein tyrosine phosphatase 4A1)
- PYGL (glycogen phosphorylase L)
- RASGRP1 (RAS guanyl releasing protein 1)
- RELB (RELB proto-oncogene, NF-kB subunit)
- RHOBTB3 (Rho related BTB domain containing 3)
- ROBO1 (roundabout guidance receptor 1)
- S100A12 (S100 calcium binding protein A12)
- SCGB2A1 (secretoglobin family 2A member 1)
- SDF2L1 (stromal cell derived factor 2 like 1)
- SERPINA1 (serpin family A member 1)
- SIK1 (salt inducible kinase 1)
- SLC26A2 (solute carrier family 26 member 2)
- SLC39A8 (solute carrier family 39 member 8)
- SOD2 (superoxide dismutase 2)
- TENT5A (terminal nucleotidyltransferase 5A)
- TIMM22 (translocase of inner mitochondrial membrane 22)
- TMEM158 (transmembrane protein 158)
- TNFAIP3 (TNF alpha induced protein 3)
- TNIP1 (TNFAIP3 interacting protein 1)
- TNNC1 (troponin C1, slow skeletal and cardiac type)
- TREM1 (triggering receptor expressed on myeloid cells 1)
- TUBB2B (tubulin beta 2B class IIb)
- XIST (X inactive specific transcript)
- YKT6 (YKT6 vesicular SNARE protein)
- ZDHHC11 (zDHHC palmitoyltransferase 11)
- ZFP36 (ZFP36 zinc finger CCCH-type)
- ZIC1 (Zic family zinc finger 1)

Down-regulated or lower (83):
ACKR1 ADIRF AKAP12 AKR1B10 AKR1C1 AKR1C2 ALDH1A1 ALDH1A3 ARHGEF2 AZGP1 B4GALT5 BHLHE41 BLNK CDK19 CHIC2 CLDN4 CLU CPT1A CSTA CXCL12 CYP1B1 DCK DEPP1 DHRS2 DHRS3
E2F2 EFHD1 FCER1A FGF13 FLRT2 GABRP GATA2 GATM GDF15 GRB7 HLA-DQA1 HSPB1 ID4 IGFBP6 JAG1 KDM5D KLF4 KRT18 KRT19 KRT7 LEPR LIMCH1 MAP1B MCAM MGP
NDRG2 NEBL NET1 NPY1R NR2F1 NR2F2 OPN3 PBX1 PDGFD PGF PLPP3 PPP1R1A PRKCD PSCA RGS5 RTN1 SEL1L3 SEMA3C SERPINE1 SORBS1 SOX9 SPOCK1 SPP1 TACSTD2 TBC1D9
TFPI TGM2 TJP2 TMT1A TNFSF10 TOX3 VWF ZMIZ1
